Organism: Homo sapiens
Source: Enrichr library LINCS L1000 Chem Pert
Set type: genes differentially expressed after treatment with a drug or compound
Resource: https://clue.io/

Up-regulated or higher (80):
- JMJD7 (jumonji domain containing 7)
- CCND2 (cyclin D2)
- ERC2 (ELKS/RAB6-interacting/CAST family member 2)
- RFPL2 (ret finger protein like 2)
- MBNL2 (muscleblind like splicing regulator 2)
- ADH5 (alcohol dehydrogenase 5 (class III), chi polypeptide)
- C1orf56 (chromosome 1 open reading frame 56)
- SLC38A7 (solute carrier family 38 member 7)
- PPP1CA (protein phosphatase 1 catalytic subunit alpha)
- CA4 (carbonic anhydrase 4)
- ABCA4 (ATP binding cassette subfamily A member 4)
- DICER1 (dicer 1, ribonuclease III)
- CBLL1 (Cbl proto-oncogene like 1)
- ZXDB (zinc finger X-linked duplicated B)
- INHBE (inhibin subunit beta E)
- RFX1 (regulatory factor X1)
- PDGFRA (platelet derived growth factor receptor alpha)
- CCDC81 (coiled-coil domain containing 81)
- CPD (carboxypeptidase D)
- PLXDC1 (plexin domain containing 1)
- CRYGC (crystallin gamma C)
- IFT122 (intraflagellar transport 122)
- PAX4 (paired box 4)
- AASS (aminoadipate-semialdehyde synthase)
- TAF1A (TATA-box binding protein associated factor, RNA polymerase I subunit A)
- IL17RC (interleukin 17 receptor C)
- SERPINB13 (serpin family B member 13)
- PLCE1 (phospholipase C epsilon 1)
- LIMCH1 (LIM and calponin homology domains 1)
- IGF1R (insulin like growth factor 1 receptor)
- SPINK2 (serine peptidase inhibitor Kazal type 2)
- PLXNA1 (plexin A1)
- VIPAS39 (VPS33B interacting protein, apical-basolateral polarity regulator, spe-39 homolog)
- TGFBR2 (transforming growth factor beta receptor 2)
- FLJ42627 (uncharacterized LOC645644)
- PTN (pleiotrophin)
- GRN (granulin precursor)
- C5 (complement C5)
- PTK2B (protein tyrosine kinase 2 beta)
- APMAP (adipocyte plasma membrane associated protein)
- RAD50 (RAD50 double strand break repair protein)
- ITGA10 (integrin subunit alpha 10)
- ETF1 (eukaryotic translation termination factor 1)
- SRC (SRC proto-oncogene, non-receptor tyrosine kinase)
- SSTR3 (somatostatin receptor 3)
- IL16 (interleukin 16)
- PODXL (podocalyxin like)
- ADRA1A (adrenoceptor alpha 1A)
- DTL (denticleless E3 ubiquitin protein ligase adapter)
- ZWINT (ZW10 interacting kinetochore protein)
- IGHM (immunoglobulin heavy constant mu)
- PTMA (prothymosin alpha)
- CEP76 (centrosomal protein 76)
- KCNH6 (potassium voltage-gated channel subfamily H member 6)
- HDAC6 (histone deacetylase 6)
- NTRK2 (neurotrophic receptor tyrosine kinase 2)
- IGFBP1 (insulin like growth factor binding protein 1)
- CRYGB (crystallin gamma B)
- CASP6 (caspase 6)
- SRGN (serglycin)
- CRELD2 (CRELD disulfide isomerase 2)
- ABCA1 (ATP binding cassette subfamily A member 1)
- HTR3A (5-hydroxytryptamine receptor 3A)
- POLR3F (RNA polymerase III subunit F)
- TBC1D1 (TBC1 domain family member 1)
- RNF34 (ring finger protein 34)
- ARSD (arylsulfatase D)
- TANK (TRAF family member associated NFKB activator)
- SLC22A1 (solute carrier family 22 member 1)
- PPP1R14B (protein phosphatase 1 regulatory inhibitor subunit 14B)
- DHX9 (DExH-box helicase 9)
- SQLE (squalene epoxidase)
- CRBN (cereblon)
- CCKAR (cholecystokinin A receptor)
- CCL25 (C-C motif chemokine ligand 25)
- SOD2 (superoxide dismutase 2)
- HLA-DRA (major histocompatibility complex, class II, DR alpha)
- DCAF11 (DDB1 and CUL4 associated factor 11)
- SPPL2B (signal peptide peptidase like 2B)
- INVS (inversin)

Down-regulated or lower (36):
EGFR, FDFT1, RPN1, AKR1C1, PRKAR1B, FPR1, ASMTL, BBIP1, TBC1D31, ARHGAP15, DEFB1, ADK, ANKRD36BP2, CHIC2, BAD, BBLN, RAC2, ATP6V0E2, GFI1B, DHRS2, CD84, CHD7, MYL9, HROB, ALPG,
ABCD1, CD86, PLSCR1, GM2A, DAXX, BCL2A1, DKK3, ASB1, GPC1, CNIH1, BTN3A1

Gene set: CPC001 HA1E 6H-caffeic acid phenethyl ester-10.0
